Organism: Homo sapiens
Source: Harmonizome dataset Tahoe Therapeutics Tahoe 100M Perturbation Atlas
Set type: drug perturbation
Association: gene-drug perturbation associations by differential expression of gene following drug perturbation
Measurement: gene expression by RNA-seq

Increased expression (100):
- LMO7 (LIM domain 7)
- EZR (ezrin)
- HIVEP2 (HIVEP zinc finger 2)
- SLC12A2 (solute carrier family 12 member 2)
- PKM (pyruvate kinase M1/2)
- TJP1 (tight junction protein 1)
- IGF2BP2 (insulin like growth factor 2 mRNA binding protein 2)
- PPP1R15A (protein phosphatase 1 regulatory subunit 15A)
- DSPP (dentin sialophosphoprotein)
- KRT20 (keratin 20)
- FOSB (FosB proto-oncogene, AP-1 transcription factor subunit)
- ENO1 (enolase 1)
- PLK2 (polo like kinase 2)
- SMAD3 (SMAD family member 3)
- FAT1 (FAT atypical cadherin 1)
- DST (dystonin)
- SPTBN1 (spectrin beta, non-erythrocytic 1)
- PLOD2 (procollagen-lysine,2-oxoglutarate 5-dioxygenase 2)
- HNRNPA2B1 (heterogeneous nuclear ribonucleoprotein A2/B1)
- SERPINA1 (serpin family A member 1)
- RPS3 (ribosomal protein S3)
- TNFRSF21 (TNF receptor superfamily member 21)
- AFF1 (ALF transcription elongation factor 1)
- MACF1 (microtubule actin crosslinking factor 1)
- EIF3H (eukaryotic translation initiation factor 3 subunit H)
- CALR (calreticulin)
- MYH9 (myosin heavy chain 9)
- MYO5B (myosin VB)
- NTN4 (netrin 4)
- EXT1 (exostosin glycosyltransferase 1)
- ROCK2 (Rho associated coiled-coil containing protein kinase 2)
- RND3 (Rho family GTPase 3)
- TMC5 (transmembrane channel like 5)
- JUN (Jun proto-oncogene, AP-1 transcription factor subunit)
- SYNE2 (spectrin repeat containing nuclear envelope protein 2)
- PRKN (parkin RBR E3 ubiquitin protein ligase)
- RHPN2 (rhophilin Rho GTPase binding protein 2)
- ATP1B1 (ATPase Na+/K+ transporting subunit beta 1)
- EMP1 (epithelial membrane protein 1)
- YWHAZ (tyrosine 3-monooxygenase/tryptophan 5-monooxygenase activation protein zeta)
- SRRM2 (serine/arginine repetitive matrix 2)
- CTBP2 (C-terminal binding protein 2)
- PELI1 (pellino E3 ubiquitin protein ligase 1)
- PITPNC1 (phosphatidylinositol transfer protein cytoplasmic 1)
- KRT18 (keratin 18)
- NCEH1 (neutral cholesterol ester hydrolase 1)
- PDZD8 (PDZ domain containing 8)
- ANXA11 (annexin A11)
- HSP90B1 (heat shock protein 90 beta family member 1)
- MYO6 (myosin VI)
- TRAPPC9 (trafficking protein particle complex subunit 9)
- CYP3A5 (cytochrome P450 family 3 subfamily A member 5)
- ERRFI1 (ERBB receptor feedback inhibitor 1)
- MAL2 (mal, T cell differentiation protein 2)
- RPL4 (ribosomal protein L4)
- HNRNPU (heterogeneous nuclear ribonucleoprotein U)
- ETV6 (ETS variant transcription factor 6)
- ARHGAP42 (Rho GTPase activating protein 42)
- ITPKC (inositol-trisphosphate 3-kinase C)
- ESYT2 (extended synaptotagmin 2)
- CD164 (CD164 molecule)
- ITPR2 (inositol 1,4,5-trisphosphate receptor type 2)
- RPS12 (ribosomal protein S12)
- RPL41 (ribosomal protein L41)
- HNRNPA1 (heterogeneous nuclear ribonucleoprotein A1)
- UTRN (utrophin)
- SCD (stearoyl-CoA desaturase)
- BPTF (bromodomain PHD finger transcription factor)
- HYOU1 (hypoxia up-regulated 1)
- NEBL (nebulette)
- NFE2L1 (NFE2 like bZIP transcription factor 1)
- TPM3 (tropomyosin 3)
- AFDN (afadin, adherens junction formation factor)
- EPS8L1 (EPS8 signaling adaptor L1)
- EXPH5 (exophilin 5)
- LSM14A (LSM14A mRNA processing body assembly factor)
- TMEM45B (transmembrane protein 45B)
- LDHA (lactate dehydrogenase A)
- ATP2B1 (ATPase plasma membrane Ca2+ transporting 1)
- EIF4B (eukaryotic translation initiation factor 4B)
- SEPTIN9 (septin 9)
- DPP4 (dipeptidyl peptidase 4)
- OCLN (occludin)
- PDIA4 (protein disulfide isomerase family A member 4)
- SNTB1 (syntrophin beta 1)
- EEF1A1 (eukaryotic translation elongation factor 1 alpha 1)
- PPL (periplakin)
- SORL1 (sortilin related receptor 1)
- STK24 (serine/threonine kinase 24)
- FOS (Fos proto-oncogene, AP-1 transcription factor subunit)
- TIPARP (TCDD inducible poly(ADP-ribose) polymerase)
- SPTAN1 (spectrin alpha, non-erythrocytic 1)
- SLC1A5 (solute carrier family 1 member 5)
- ARHGEF12 (Rho guanine nucleotide exchange factor 12)
- ABTB2 (ankyrin repeat and BTB domain containing 2)
- ST14 (ST14 transmembrane serine protease matriptase)
- EEF2 (eukaryotic translation elongation factor 2)
- ITGB1 (integrin subunit beta 1)
- ST3GAL1 (ST3 beta-galactoside alpha-2,3-sialyltransferase 1)
- POF1B (POF1B actin binding protein)

Decreased expression (100):
GAPDH, NDRG1, TXNRD1, SLC45A4, LYZ, ANXA2, RAB7A, GMDS, TMSB10, PDIA3, VCL, EGR1, ACTN4, GARS1, HM13, HMGCS1, PTMA, ACTG1, DIAPH2, WASF2, GCLC, MUC5AC, HMGA1, ARHGAP26, RPL21,
RBM39, P4HB, CD55, INTS6, NF1, LRRFIP1, PAN3, BIRC6, GNAS, COG5, FOSL1, ASNS, AGAP1, TAF1D, LAMA4, RTN4, FRY, AGR2, DSTN, SLC7A11, NFKBIZ, ARIH1, IARS1, ZFAND3, ANKRD17,
POLR2A, ATP5F1B, GPRC5A, PATJ, ANKRD10, INSIG1, TRPS1, MBD5, RPS24, ANKHD1, ZNF207, SND1, IL6ST, ADIPOR2, FOXO3, GPX2, GCNT3, NSMCE2, FBXW7, KLHL24, UBE2B, SBF2, CHKA, RPS23, RTN3,
TAF2, RPL28, DDIT3, MAP3K2, N4BP2L2, SREBF2, RPS25, FNIP1, TRA2A, LGALS4, KRT8, NT5C2, PNISR, ADNP, PIK3C2A, ARF4, RAB1A, LNX2, SERTAD2, SQSTM1, SGPP2, RAP1B, NPSR1, CYP51A1, CAPZB

Gene list: Fusidic acid_HT-29
Fusidic acid perturbation in HT-29 cell line (Tahoe Therapeutics)
